NR2F1 knockdown 96h HA1E
Homo sapiens, Enrichr library L1000 Kinase and GPCR Perturbations

Set type: genes differentially expressed after knockdown, knockout, mutation or overexpression of the named gene
Resource: https://clue.io/

Up-regulated or higher (300):
A4GNT, ABCC9, ABCD4, ADAM22, ADAMTSL4, ADGRE3, AFF2, AHCYL2, ANGEL2, ANKMY1, ANKRD26, ANKRD34C, APBA1, APOE, ASCL3, ASIC2, ASMTL-AS1, ATF2, ATF7, ATN1, ATRNL1, AVL9, BAIAP2L2, BTN2A1, BTNL3,
CABP5, CACNA1C, CACNA1G, CACNG5, CACYBP, CADM3, CAMK1G, CAMK2A, CAMKK2, CCDC30, CCDC33, CCDC57, CCR4, CCR6, CCR8, CD207, CD84, CDK5R1, CDKAL1, CEACAM21, CEACAM3, CEP83, CES1, CHST10, CLP1,
CMKLR2, CNNM2, CNOT4, CNR2, CORO2B, CPNE6, CPSF7, CRHR1, CRKL, CROCCP3, CST8, CTAGE1, DAB1, DCAF13, DCAF8, DCHS2, DHRS12, DIAPH2-AS1, DLX4, DLX6, DMC1, DNAH2, DNAH6, DNAJC16, E2F2,
EFCC1, EPB41L1, EPS15L1, EXTL1, F8, FAM53B, FAS, FCAR, FGF22, FOXN3-AS2, FSTL4, FUT2, GABRA3, GAS8-AS1, GHSR, GLRA2, GML, GMNN, GNAT2, GNG13, GNPAT, GP5, GPATCH8, GPR3, GPR37L1,
GPR75, GRIN2A, GRIN2C, GRM5, GRM6, GRM7, GUCY2F, H2AC4, H3C1, H4C2, H6PD, HCG4B, HCG9, HCRTR2, HLA-DRB4, HS3ST3B1, HSPA12A, HTR1E, HTR7, IFNA21, IGSF9B, IKZF4, IL19, INPP4A, IQCE,
IQSEC3, IRAK4, IRF2BP1, IRGQ, KALRN, KANSL3, KAT6A, KAZN, KCNA10, KCNA3, KCNAB3, KCND2, KCNJ10, KCNJ14, KCNJ9, KCNMB2, KDM4A, KDM5A, KIAA1654, KIF5A, KIR2DS2, KIR3DL1, KLHL28, KLRD1, KRT38,
KRT84, KRT8P12, KRTAP4-7, LARGE1, LCMT2, LOC100130331, LOC100131532, LOC157562, LRRC23, MAP1A, MAPK4, MAPK8IP1, MAS1, MAST2, MBTPS1, MCF2, MDM2, MECP2, MED31, MEP1B, MOGAT2, MRE11, MTCH1, MTHFSD, MTOR,
NCOA3, NCOR2, NCR1, NEUROD6, NMT1, NOL10, NOS1AP, NPR2, NPTXR, NPY2R, NPY4R, NR5A1, NRF1, NRXN1, NRXN2, NSUN7, NTNG1, NUP153, OMG, OPRL1, OR10H1, OR10H3, OR2H1, OR3A3, OR6A2,
OR7A17, PACC1, PARPBP, PCDHA2, PCDHGA3, PCNX2, PDS5B, PECR, PEX16, PHACTR1, PHF24, PPFIA3, PRDM2, PRKDC, PRO2012, PRPF38B, PRRG3, PSG11, PSPN, PTPN12, PTPRJ, PVR, QTRT2, R3HDM1, RASGRF1,
RERE, REV1, RPA4, RPS14, RRH, RUFY1, RXRB, SARS2, SBNO1, SGCD, SH2D3C, SH3TC2, SHC3, SIAH1, SLC24A1, SLC35E1, SLC39A9, SLC43A1, SLC52A1, SLC66A3, SLC6A20, SLC6A5, SLC7A4, SMARCAL1, SNTB1,
SP4, SPIN2A, SPTBN5, SRPK1, SSBP2, SSRP1, STEEP1, SYN1, SYN2, TAAR3P, TAAR5, TAF4B, TAS2R13, TAS2R14, TAS2R16, TAS2R8, TGS1, TMEM151B, TMEM209, TNFSF8, TNIP2, TNKS, TNR, TOR1AIP1, TRAPPC6A,
TRIM15, TRMT1L, TRPC1, TTLL5, TTPA, TYRO3, ULK4, UMPS, USP21, USP46, VPS13B, VPS16, VSTM4, WNT2B, WSCD2, WT1-AS, ZC3H11A, ZC3H13, ZNF337, ZNF419, ZNF444, ZNF507, ZNF550, ZNF701, ZNF79

Down-regulated or lower (300):
DGKE, CRYBB2, GJA1, ZNF471, XCR1, GNL3LP1, PNPLA3, MAGIX, ARR3, GOLGA2P5, PITX3, AGPAT3, ADAMTS7, TBL1Y, PBRM1, AKAP4, EXOC3, FOXL1, TOP3B, FSTL1, RPS6, UCP3, QRICH1, LRAT, HMGXB3,
DNM2, FOXB1, BTG4, JPH2, NIN, DNAJC28, OTUD4, ZSCAN12, LSS, CAPN11, ATP6V1D, ALDOC, SLC12A4, PPP1R2C, VPS50, SLC4A10, REEP5, CDC16, AOC4P, ATP8B3, ACTN3, TTC21B, CIB2, KCNQ4, TRMU,
NUDT7, AKAP5, SEC14L4, SOX14, NEUROD4, XPO4, GDAP1L1, LINC00588, KNL1, SAMD4A, PSORS1C1, ASMT, PANK3, ASIC4, TROAP, RBPJL, PCDHA10, PKD2L1, OR7A10, SPPL2B, ZBTB7C, NAGLU, GPR27, IQCK, TBC1D29P,
YY2, MORC1, LDLR, MVK, NDST4, EPO, COBLL1, HMOX2, CSRP1, TLL1, IMPG2, OR7C1, INPP5J, MARK2, ZNF174, FAM110D, SACK1E, FBP2, USP32, PANK4, TPSG1, RACK1, TRPM8, NRDE2, BTC,
DELEC1, FKBP15, MKRN7P, APH1B, SLC13A2, RNF7, MUC6, THAP9, ZNF205-AS1, TTC31, SLC35A1, UCP1, DHDDS, FNDC8, KCNH6, EVX1, RPL7, LRRC14, CAST, PPIL6, CLN3, IRGC, PDK3, SLC25A23, HTR4,
PI15, PGK2, MTNAP1, FOXE3, SH2D3A, TAB1, LRRC1, SLC18A3, H2AJ, LOC284244, CCT8L2, PSKH1, OGFR, FSHR, HCN2, LOC100294145, PYGL, IKBKB, TBX1, EXOSC1, ENOPH1, FASN, COL4A1, RNF31, CRHR2,
LFNG, BMP8A, CDY1, IPPK, NOP14-AS1, IP6K1, DOP1A, RPUSD2, SPATA1, LYZL6, PKMYT1, OR10H2, BOK, AKIRIN2-AS1, ARMC7, CDKL5, SEMA3D, GPR6, HYAL2, TM9SF1, EDC3, PDPK1, ALPI, PKP3, OR2H2,
NECTIN1, ACOXL, TAS2R7, TRIM48, HTR2C, CCN1, PYGO1, SCMH1, TULP1, TUBA3D, WNT8B, DIO2, LRRN2, USP29, ARMC6, PMS2P4, EMILIN2, ZNF287, CEMP1, RPS3A, AFF4, DPEP3, RAD54L2, HCG4, RPS29,
SAGE1, LOC100129648, TSKS, BICDL1, ARK2N, GLRA1, HEXA-AS1, PTH, TCN2, CARD10, OAZ3, ADAMTSL2, SSTR2, NDST1, MED27, ALOX12B, GLP2R, ZNF41, GUCA1A, PDIA2, ACTL6B, UCN, PURG, FAM131B, RECQL5,
OTOF, TMEM63A, SPHK1, TRIM17, RPL3L, PSG1, GABRG3, POLL, ZNF142, SEMA6C, RARB, ARSF, ANKRD2, CRYGC, ACHE, GIPR, TLX2, MTNR1B, AZGP1P1, ARRB1, SLC25A30, TOLLIP, ATXN3L, ZFPL1, PAX9,
RBMS2, TRIP4, SFRP5, PCBD1, RPL9, TXNRD2, ID2B, RARS2, HSD17B3, TRIM46, SLC30A4, RHO, ST8SIA2, LOC400084, TCP10L3, IBTK, ZNF219, ZNF771, CABP2, TYW2, PDCL, SGSM3, SMG7-AS1, SMAD9, CRYGA,
PHOX2A, DNASE2B, C5AR2, DUS2, NPRL2, ABCC8, TEX13A, SYN3, SERGEF, TRMT9B, HROB, HTR1D, ZNF552, RARG, DHCR7, MAPK1IP1L, GPR31, GUCA1B, SLC19A1, NDUFAF5, RPGRIP1, LTB4R2, CACNG1, PBOV1, BAZ2A
